Organism: Homo sapiens
Source: Enrichr library LINCS L1000 Chem Pert
Set type: genes differentially expressed after treatment with a drug or compound
Resource: https://clue.io/

Up-regulated or higher (91):
- ABHD6 (abhydrolase domain containing 6, acylglycerol lipase)
- ADAM20 (ADAM metallopeptidase domain 20)
- AKR1A1 (aldo-keto reductase family 1 member A1)
- ANGPT2 (angiopoietin 2)
- ANK1 (ankyrin 1)
- ANK2 (ankyrin 2)
- ANKMY1 (ankyrin repeat and MYND domain containing 1)
- APAF1 (apoptotic peptidase activating factor 1)
- ATG12 (autophagy related 12)
- ATG5 (autophagy related 5)
- CALHM2 (calcium homeostasis modulator family member 2)
- CALY (calcyon neuron specific vesicular protein)
- CAPN1 (calpain 1)
- CAPN10 (calpain 10)
- CBLL1 (Cbl proto-oncogene like 1)
- CCKBR (cholecystokinin B receptor)
- CDC42 (cell division cycle 42)
- CEBPD (CCAAT enhancer binding protein delta)
- CEP76 (centrosomal protein 76)
- CGREF1 (cell growth regulator with EF-hand domain 1)
- CLDN18 (claudin 18)
- CLIP1 (CAP-Gly domain containing linker protein 1)
- CPD (carboxypeptidase D)
- CRLF1 (cytokine receptor like factor 1)
- DCAF11 (DDB1 and CUL4 associated factor 11)
- DECR2 (2,4-dienoyl-CoA reductase 2)
- DHX9 (DExH-box helicase 9)
- DMPK (DM1 protein kinase)
- DPT (dermatopontin)
- DUSP14 (dual specificity phosphatase 14)
- ECHDC1 (ethylmalonyl-CoA decarboxylase 1)
- EPB41L1 (erythrocyte membrane protein band 4.1 like 1)
- EPHA3 (EPH receptor A3)
- FAM13B (family with sequence similarity 13 member B)
- FBXO11 (F-box protein 11)
- HERC5 (HECT and RLD domain containing E3 ubiquitin protein ligase 5)
- HK1 (hexokinase 1)
- IDUA (alpha-L-iduronidase)
- IGHM (immunoglobulin heavy constant mu)
- IPPK (inositol-pentakisphosphate 2-kinase)
- ITGB3 (integrin subunit beta 3)
- ITM2B (integral membrane protein 2B)
- JAG2 (jagged canonical Notch ligand 2)
- JPT2 (Jupiter microtubule associated homolog 2)
- KBTBD2 (kelch repeat and BTB domain containing 2)
- KCNK7 (potassium two pore domain channel subfamily K member 7)
- KDM3A (lysine demethylase 3A)
- KIAA0509
- KIAA0753 (KIAA0753)
- KIF18B (kinesin family member 18B)
- KLHL27 (kelch like family member 27)
- KLHL9 (kelch like family member 9)
- KPNA6 (karyopherin subunit alpha 6)
- KPNB1 (karyopherin subunit beta 1)
- KRT84 (keratin 84)
- LDOC1 (LDOC1 regulator of NFKB signaling)
- LHX1 (LIM homeobox 1)
- LLPH (LLP homolog, long-term synaptic facilitation factor)
- MLEC (malectin)
- NOTCH1 (notch receptor 1)
- NPBWR2 (neuropeptides B and W receptor 2)
- NR2F6 (nuclear receptor subfamily 2 group F member 6)
- PACRG (parkin coregulated)
- PGRMC1 (progesterone receptor membrane component 1)
- PLA2G2E (phospholipase A2 group IIE)
- PLEKHH3 (pleckstrin homology, MyTH4 and FERM domain containing H3)
- PMPCA (peptidase, mitochondrial processing subunit alpha)
- PNLIPRP2 (pancreatic lipase related protein 2 (gene/pseudogene))
- PRDM5 (PR/SET domain 5)
- PTMA (prothymosin alpha)
- PTPN2 (protein tyrosine phosphatase non-receptor type 2)
- RAD50 (RAD50 double strand break repair protein)
- RARB (retinoic acid receptor beta)
- RELB (RELB proto-oncogene, NF-kB subunit)
- SEC61A2 (SEC61 translocon subunit alpha 2)
- SHTN1 (shootin 1)
- SIGLEC8 (sialic acid binding Ig like lectin 8)
- SNTB2 (syntrophin beta 2)
- SPICE1 (spindle and centriole associated protein 1)
- ST3GAL6 (ST3 beta-galactoside alpha-2,3-sialyltransferase 6)
- TAPBPL (TAP binding protein like)
- TCP11L1 (t-complex 11 like 1)
- TCTN1 (tectonic family member 1)
- TDRD3 (tudor domain containing 3)
- URI1 (URI1 prefoldin like chaperone)
- YME1L1 (YME1 like 1 ATPase)
- ZNF365 (zinc finger protein 365)
- ZWILCH (zwilch kinetochore protein)
- ZWINT (ZW10 interacting kinetochore protein)
- ZXDB (zinc finger X-linked duplicated B)
- ZXDC (ZXD family zinc finger C)

Down-regulated or lower (72):
ABHD2 ACTR5 ADAMTS2 ADCK2 ADCY2 ADRB3 AHNAK AKT1 ANGPT2 ANO10 AOX1 AP1M2 APOOL ARFRP1 ARHGAP25 ATF7IP ATP2B2 ATXN7L1 BABAM2 BCR BTC CACNA1I CACNB1 CASP10 CBL
CCDC85C CD86 CDKN2D CETP CFLAR CIB2 COX15 CPNE6 CPOX CPS1 CPS1-IT1 DDX6 DLGAP1 DNAJC4 DTNB EED ESS2 ETF1 ETV5 GNA15 GOLGB1 GPRASP3 GRID2 GYG2 HCG4B
HEATR1 HEG1 HSPH1 IDH2 IGFBP1 IGLV2-23 KLHL21 LAMA3 LILRB3 MELK MRPL19 OPLAH PRB1 PTK2 RASGRF1 RETREG2 SLC11A2 SLC4A5 SOX4 WASHC3 ZNHIT2 ZPBP

Gene set: CPC006 HCC15 6H-azd8055-10.0
